Set: phthalylsulfathiazole-4653
Species: Homo sapiens
Database: Harmonizome dataset CMAP Signatures of Differentially Expressed Genes for Small Molecules
Set type: small molecule perturbation
Association: gene-small molecule associations by differential expression of gene following small molecule perturbation
Measurement: gene expression by microarray

Increased expression (98):
- KCNK15 (potassium two pore domain channel subfamily K member 15)
- MUC4 (mucin 4, cell surface associated)
- KRTAP5-9 (keratin associated protein 5-9)
- KCNAB1 (potassium voltage-gated channel subfamily A regulatory beta subunit 1)
- PSG9 (pregnancy specific beta-1-glycoprotein 9)
- PRB4 (proline rich protein BstNI subfamily 4)
- HES2 (hes family bHLH transcription factor 2)
- IKZF1 (IKAROS family zinc finger 1)
- E2F2 (E2F transcription factor 2)
- IFNA8 (interferon alpha 8)
- PART1 (prostate androgen-regulated transcript 1)
- ALDOB (aldolase, fructose-bisphosphate B)
- TIMP3 (TIMP metallopeptidase inhibitor 3)
- KCNF1 (potassium voltage-gated channel modifier subfamily F member 1)
- NR4A1 (nuclear receptor subfamily 4 group A member 1)
- ENG (endoglin)
- IGL (immunoglobulin lambda locus)
- FCAR (Fc alpha receptor)
- SOX10 (SRY-box transcription factor 10)
- HGFAC (HGF activator)
- PPP2R2B (protein phosphatase 2 regulatory subunit Bbeta)
- RGS6 (regulator of G protein signaling 6)
- CAMTA1 (calmodulin binding transcription activator 1)
- ZNF223 (zinc finger protein 223)
- NR0B1 (nuclear receptor subfamily 0 group B member 1)
- GPSM3 (G protein signaling modulator 3)
- FUT6 (fucosyltransferase 6)
- ZNF208 (zinc finger protein 208)
- CD1C (CD1c molecule)
- ZBTB7A (zinc finger and BTB domain containing 7A)
- CDH10 (cadherin 10)
- KL (klotho)
- AGFG2 (ArfGAP with FG repeats 2)
- KLK3 (kallikrein related peptidase 3)
- NCR2 (natural cytotoxicity triggering receptor 2)
- PIK3IP1 (phosphoinositide-3-kinase interacting protein 1)
- COL9A3 (collagen type IX alpha 3 chain)
- ADGB (androglobin)
- NDUFAF5 (NADH:ubiquinone oxidoreductase complex assembly factor 5)
- ADAM11 (ADAM metallopeptidase domain 11)
- FRMD4B (FERM domain containing 4B)
- GLP1R (glucagon like peptide 1 receptor)
- KCND3 (potassium voltage-gated channel subfamily D member 3)
- AIM2 (absent in melanoma 2)
- CYP4F11 (cytochrome P450 family 4 subfamily F member 11)
- APOB (apolipoprotein B)
- SULT2A1 (sulfotransferase family 2A member 1)
- MAP2 (microtubule associated protein 2)
- MAGEB4 (MAGE family member B4)
- PMFBP1 (polyamine modulated factor 1 binding protein 1)
- SRPK3 (SRSF protein kinase 3)
- RIN3 (Ras and Rab interactor 3)
- MUC6 (mucin 6, oligomeric mucus/gel-forming (gene/pseudogene))
- RBM12B (RNA binding motif protein 12B)
- IL19 (interleukin 19)
- KLHDC8A (kelch domain containing 8A)
- WNT8B (Wnt family member 8B)
- EXOSC1 (exosome component 1)
- MDM2 (MDM2 proto-oncogene)
- TRMO (tRNA methyltransferase O)
- GPD1 (glycerol-3-phosphate dehydrogenase 1)
- CLTCL1 (clathrin heavy chain like 1)
- TCP11L1 (t-complex 11 like 1)
- HPCA (hippocalcin)
- GALR3 (galanin receptor 3)
- MOBP (myelin associated oligodendrocyte basic protein)
- SLA (Src like adaptor)
- FGF20 (fibroblast growth factor 20)
- MRAS (muscle RAS oncogene homolog)
- OBSCN (obscurin, cytoskeletal calmodulin and titin-interacting RhoGEF)
- PRDM12 (PR/SET domain 12)
- ZCCHC14 (zinc finger CCHC-type containing 14)
- ME1 (malic enzyme 1)
- CNNM2 (cyclin and CBS domain divalent metal cation transport mediator 2)
- HABP4 (hyaluronan binding protein 4)
- ABAT (4-aminobutyrate aminotransferase)
- FCGR2C (Fc gamma receptor IIc (gene/pseudogene))
- LY6G6C (lymphocyte antigen 6 family member G6C)
- C1QL1 (complement C1q like 1)
- PRKCE (protein kinase C epsilon)
- NOX1 (NADPH oxidase 1)
- CD28 (CD28 molecule)
- MYOC (myocilin)
- ZXDB (zinc finger X-linked duplicated B)
- ANKRD1 (ankyrin repeat domain 1)
- LLPH (LLP homolog, long-term synaptic facilitation factor)
- MASP2 (MBL associated serine protease 2)
- GYPB (glycophorin B (MNS blood group))
- HFE (homeostatic iron regulator)
- PYY (peptide YY)
- PARP8 (poly(ADP-ribose) polymerase family member 8)
- HOXD13 (homeobox D13)
- ADAMTS5 (ADAM metallopeptidase with thrombospondin type 1 motif 5)
- ZNF814 (zinc finger protein 814)
- LOC100131532 (uncharacterized LOC100131532)
- NFKBIB (NFKB inhibitor beta)
- CHRNA3 (cholinergic receptor nicotinic alpha 3 subunit)
- OCM2 (oncomodulin 2)

Decreased expression (98):
ABCA7 ABHD17B ABHD18 ACTR8 ADCY6 AFAP1 ANKFY1 ARHGEF1 BAK1 C1RL CATSPERZ CCNO CDT1 CFAP44 CHCHD7 CHMP1A CLDN15 CLDND1 CRELD1 CWF19L1 CYP27B1 DDX60 DENND4A DYNC1I1 EML4
EXOC5 FAM120C FUZ GLRB GLT8D2 GMEB1 GNA13 GNL1 GPR176 GPRASP3 GTF2I GUSBP3 HIRA HMOX1 HOMER2 HOXA1 IGFBP2 IPO8 KDM4D KLF2 KLF3 KLF7 LHFPL2 LIG4 LPAR3
MED15 MFGE8 MPP3 NAGPA NDP OSMR PAK3 PALMD PARP3 PCSK7 PLA2G7 PLEKHO1 PPP4R3B PTGER2 PTGS2 PTK6 PUS1 RBM38 RIN1 ROM1 SCHIP1 SCRN3 SETD6 SGPP1 SLC22A4
SLC25A28 SMAD5 SNIP1 SULT1A2 SYNC TBL1XR1 TCTN1 TMEM121 TMEM132A TMEM53 TRDMT1 TRIM25 TSKU UGT8 WDR19 YY2 ZBTB39 ZKSCAN3 ZNF10 ZNF137P ZNF276 ZNF711 ZNF76
